TBK1
Homo sapiens, Harmonizome dataset LINCS L1000 CMAP CRISPR Knockout Consensus Signatures

TANK-binding kinase 1. The NF-kappa-B (NFKB) complex of proteins is inhibited by I-kappa-B (IKB) proteins, which inactivate NFKB by trapping it in the cytoplasm. Phosphorylation of serine residues on the IKB proteins by IKB kinases marks them for destruction via the ubiquitination pathway, thereby allowing activation and nuclear translocation of the NFKB complex. The protein encoded by this gene is similar to IKB kinases and can mediate NFKB activation in response to certain growth factors. [provided by RefSeq, Oct 2010] (NCBI Entrez Gene Database, 29110)

Link: https://ncbi.nlm.nih.gov/gene/29110
Set type: gene perturbation
Association: gene-gene associations by differential expression of gene A following perturbation of gene B
Measurement: gene expression by L1000 assay

Increased expression (249):
LTF, DIPK1A, TNNT1, SCGB2A1, PEG3, EMX2, MYBPC1, GABRP, KRT7, GLUL, MUC16, CLU, RARRES1, CAPG, TPM2, RCAN1, STEAP1, MSMB, RAB25, EIF2S3, PDP1, DRC9, CTSB, CD9, PIP5K1B,
CYP1B1, NKX3-1, TCTA, TPM4, GUCY2C, SLC39A4, HLA-DQA1, YBX3, CAMK2N1, DDX11, SLC22A4, SELENOP, OAT, CLDN10, ENPP2, MEIS1, MNAT1, DNTT, E2F2, SIRT3, CLNS1A, POSTN, NUSAP1, PUF60, SORL1,
SSR3, BBLN, AHCY, TUBB4B, C3, NPTXR, ATF5, AZIN1, ALDH5A1, AQP3, TYMS, ACTA2, PAK1, PALLD, TUBB2A, CLDN3, BPGM, TNFSF10, NT5E, ITM2C, HSD11B1, LCN2, DSP, ESRP1, CSTA,
ZBED2, LRIG1, MLF1, S100A14, TSPAN1, PCYOX1, DLK1, MYB, PADI2, MUC5B, MAGEA3, PRPF4, NCK1, IMPDH2, SERPINA5, PRNP, H2AC25, ESR1, EPHX1, GREB1, TNFAIP3, XPO7, BHLHE41, SERPINF1, IGSF6,
YWHAH, SLC15A2, FOXG1, ARL3, NEBL, RAB40B, PERP, CD59, CCK, ETHE1, RPS6KA1, RAB4A, RASGRP1, ASRGL1, SPARCL1, RGS10, ADAM28, BLNK, BSPRY, ADD3, TCL1A, MBOAT7, MMP12, RRP12, NPY,
PLPP3, SERINC5, OSR2, SPR, AK4, CCDC170, CAB39, TACSTD2, YES1, NIP7, ACSL3, SIGIRR, CRISP3, HMGA1, SMARCD3, RBM47, PIERCE1, ENC1, IL10RB, ANXA2, TNFAIP2, GPR37, RBBP8, KRT19, IFITM1,
PLIN3, TXN, EXOC5, ALAD, CREB3L1, EHF, PSD3, OXTR, HBS1L, BIK, SDHAF3, VOPP1, ELF3, SMCO4, NPC2, SLC31A1, FABP7, RCBTB2, RUBCNL, SYNJ2, SLC47A1, DNM1L, RELB, YWHAE, UQCRC1,
DLG5, TFDP1, COL1A2, EPHB4, VSNL1, TAF9B, IFRD2, ALDH3B1, SLC44A4, METRN, ANO10, UBAC1, ABCG2, KRT5, HNRNPL, BCAT1, CLDN8, UBR5, DOK5, CDH3, CBR3, SLC5A6, KRT15, DENND2D, ANXA11,
SUCLG2, VPREB1, FPGS, CD3E, MAP7, IRF6, EIF6, TRAM1, CTSH, GCAT, IGLL1, TMEM176A, RAMP1, NUDT21, MPP1, GNAQ, CCT8, ST8SIA4, NDP, EYA2, LRRC23, ANTXR1, ACOX2, EIF3D, MSX1,
CCDC81, COG7, C1RL, EIF5A, SLC1A3, TNFSF13, CHKB, MAGEA12, GMDS, CD44, BAG2, PLEKHS1, FAM169A, FYB1, GFAP, SPA17, ZYX, SLC14A1, PTBP3, CLEC11A, TFRC, TANK, ATP6V1A, EIF4B

Decreased expression (248):
ADIRF, SLC38A1, DNAJA3, CXCL14, NPTX2, ID1, FRZB, JCHAIN, TPSAB1, AKR1B10, STK10, TXNDC9, TFPI2, NETO2, GNG11, CADM1, ADGRF5, ZBTB20, TMEM45A, DNAJB6, SLCO4A1, PLIN2, PDE10A, ADGRG6, SPINK1,
DCHS1, AIM2, CLEC2B, GPX2, ATP8A1, SLC75A1, SOX11, ADGRL2, COXFA4L2, CRABP1, GPM6B, CENPE, PCDH17, RAPGEF5, LOC283683, QSOX1, FABP4, ABCB1, MFAP4, GLS, RNASE1, PLEKHM1, BLTP2, GAL, RPS4Y1,
ITPR3, ADH1B, BANP, NVL, LCP1, GPX3, GSTA1, LIMCH1, HOXD1, SPINK4, MBNL2, BEX3, RASIP1, ZNF512B, REG1A, GUSB, NID1, NDNF, KIF20A, TENT5A, DYNLL1, FBLN1, KDR, TSPYL2, CD34,
CLEC3B, ARNT2, NIT1, SMARCC2, ARID4B, HSPB8, PDGFRA, CTSA, ANK2, DUSP1, UBR4, CIDEC, MYLK, CNIH4, GOLGA8H, OLFML2A, PFKFB3, TASOR2, GUSBP3, TMEM204, TCN1, YTHDF1, PFDN4, DDR2, PLCXD1,
NDE1, MAF, CEACAM6, THBD, MYH11, FLT1, ABCC1, CRYAB, TSC22D2, CLC, SOD3, ZNF532, ADIPOQ, ACKR1, PTGER4, TIMP3, DHRS2, DDIT3, ABLIM3, MGLL, DEFA5, CD40, ECHDC3, MALL, CCDC92,
CAVIN3, PIGG, CHAC1, FEZ1, RGS16, ITGA3, CREM, GTPBP2, TM4SF1, CIT, MIA, ZNF160, MMP2, SEMA6A, TEK, PDE4D, DEFB4A, LONP2, DCT, PFDN2, LRP8, CREBBP, GUCY1A1, RPL10, SVEP1,
SLC16A4, CYFIP2, CHIC2, EFS, DACH1, EMP2, DIP2A, CAMKK2, RNF128, PLXND1, SRRM2, TLE4, PPP1R3C, HPGD, RELN, HK2, SYNPO, HEY1, ACSL1, SAMSN1, KDM5D, REG1B, MSANTD2, SOX10, PLIN1,
ANXA4, PCSK6, RCAN2, GPC3, KRT20, SORBS1, COL14A1, NDUFB4, MT1M, PTCH1, PRRC2C, SFRP1, GAREM1, CAV1, CD200, FAM13B, NCAM1, NOTCH2NLA, HSPG2, GSTA4, CDK11A, CACNA2D2, ZEB1, EFNA5, ATP9A,
RGS13, AKAP8, STMN2, PAN2, NEMP1, MGRN1, P3H2, FUT8, RGS5, MX2, LSM5, TWIST1, RGS1, FBXW12, TSPYL5, TRIO, ACACB, DUOX2, YTHDC2, CDH5, ZFAND6, LRRC32, TRIB3, CDC42EP3, EYA1,
TUBB2B, HERC2, PMEL, XPO6, TIMM17B, CHRDL1, ADCY9, SLC38A2, SRSF7, TNS2, MEIS2, COMP, XYLT1, PRELP, MN1, EDNRB, REV1, SLC27A3, PDZD2, COBLL1, ITGBL1, AKT3, JADE1
